Organism: Mus musculus
Source: Enrichr library SysMyo Muscle Gene Sets
Set type: genes differentially expressed in disease samples or models against controls
Resource: http://sys-myo.rhcloud.com/

Up-regulated or higher (128):
2610008E11Rik Adam12 Adamtsl3 Adgra1 Ahi1 Ahnak2 Aox1 Appl2 Arhgap42 Atosa BC023829 Btg1 Ca12 Ca3 Ca5b Casp12 Ccdc186 Ccdc6 Cd55 Cdkn2b Celf5 Ces2g Chst11 Chst8 Cldn1
Clip3 Cox6b2 Cradd Crym Cthrc1 Dab2 Dgkg Egr1 Esr1 Eya2 Fam107a Fam241b Filip1l Foxo1 Gclc Gclm Gper1 Gprasp1 Gprasp2 Grcc10 Grik2 Grin2a Grip1 Hacd4 Irak3
Irgm2 Islr Kdm5b Lipo1 Lrig3 Lrrc4c Man1c1 Mbd6 Meg3 Hgf Mgp Mirg Mmp16 Mmp23 Nav1 Nefh Ogn Padi2 Pak3 Palmd Parm1 Parp8 Pcdh17 Pcsk2 Pcx
Pdgfrl Pdk4 Pik3r3 Plagl1 Plxna2 Pmaip1 Prickle1 Prrc2c Ptprm Ramp3 Rbak Rian Ripk3 Rnase4 RP23-425N12.2 Rprm Rxfp1 Sardh Selp Sema3d Slc16a12 Slc22a17 Slc25a3 Slc2a3 Smoc2
Sost Sostdc1 Sp6 Spock1 Stc1 Stmn2 Svop Syt11 Tac4 Tbx3 Tcp11l2 Tgfb2 Tle2 Tmem119 Tmem14a Tmem86a Tmem9 Tnni3 Traf5 Trbc2 Trpv1 Txnrd1 Ube2i Ucp2 Vcan
Vsir Zfpm2 Zfyve28

Set: MGS1411 Murine myoblast HMGA2 KO v WT GSE41907
Study: GSE41907
